# clomifene-2624

Organism: Homo sapiens
Source: Harmonizome dataset CMAP Signatures of Differentially Expressed Genes for Small Molecules
Set type: small molecule perturbation
Association: gene-small molecule associations by differential expression of gene following small molecule perturbation
Measurement: gene expression by microarray

Increased expression (99):
- MRTFA (myocardin related transcription factor A)
- GLB1L (galactosidase beta 1 like)
- TNF (tumor necrosis factor)
- TMBIM1 (transmembrane BAX inhibitor motif containing 1)
- YIPF2 (Yip1 domain family member 2)
- DNAI4 (dynein axonemal intermediate chain 4)
- PIM2 (Pim-2 proto-oncogene, serine/threonine kinase)
- BUB1 (BUB1 mitotic checkpoint serine/threonine kinase)
- ICAM1 (intercellular adhesion molecule 1)
- S100A11 (S100 calcium binding protein A11)
- ITGB3 (integrin subunit beta 3)
- RNF125 (ring finger protein 125)
- HDAC7 (histone deacetylase 7)
- BORCS6 (BLOC-1 related complex subunit 6)
- FOXO4 (forkhead box O4)
- FUT3 (fucosyltransferase 3 (Lewis blood group))
- SIRT5 (sirtuin 5)
- LAMC2 (laminin subunit gamma 2)
- IRF2BP1 (interferon regulatory factor 2 binding protein 1)
- IGHG1 (immunoglobulin heavy constant gamma 1 (G1m marker))
- FXYD5 (FXYD domain containing ion transport regulator 5)
- ALDH3B1 (aldehyde dehydrogenase 3 family member B1)
- YPEL1 (yippee like 1)
- EPHB2 (EPH receptor B2)
- NR6A1 (nuclear receptor subfamily 6 group A member 1)
- PMAIP1 (phorbol-12-myristate-13-acetate-induced protein 1)
- PLAU (plasminogen activator, urokinase)
- MT1F (metallothionein 1F)
- ARHGEF17 (Rho guanine nucleotide exchange factor 17)
- PCNX2 (pecanex 2)
- ZFYVE9 (zinc finger FYVE-type containing 9)
- PTPRN (protein tyrosine phosphatase receptor type N)
- ATOSB (atos homolog B)
- IQSEC2 (IQ motif and Sec7 domain ArfGEF 2)
- LTB4R (leukotriene B4 receptor)
- PTPRU (protein tyrosine phosphatase receptor type U)
- C11orf21 (chromosome 11 open reading frame 21)
- ZCCHC24 (zinc finger CCHC-type containing 24)
- TMEM242 (transmembrane protein 242)
- RIMS2 (regulating synaptic membrane exocytosis 2)
- ACADSB (acyl-CoA dehydrogenase short/branched chain)
- HERC5 (HECT and RLD domain containing E3 ubiquitin protein ligase 5)
- H2BC4 (H2B clustered histone 4)
- CREBBP (CREB binding lysine acetyltransferase)
- NCOA2 (nuclear receptor coactivator 2)
- PPP1R15A (protein phosphatase 1 regulatory subunit 15A)
- MAFF (MAF bZIP transcription factor F)
- NDP (norrin cystine knot growth factor NDP)
- FOXG1 (forkhead box G1)
- NPPA (natriuretic peptide A)
- ATF3 (activating transcription factor 3)
- HSD17B14 (hydroxysteroid 17-beta dehydrogenase 14)
- IFNA10 (interferon alpha 10)
- KDM4C (lysine demethylase 4C)
- LTB (lymphotoxin beta)
- HDAC4 (histone deacetylase 4)
- SRCAP (Snf2 related CREBBP activator protein)
- ACAA2 (acetyl-CoA acyltransferase 2)
- FRMD1 (FERM domain containing 1)
- AVPR1A (arginine vasopressin receptor 1A)
- JUN (Jun proto-oncogene, AP-1 transcription factor subunit)
- FOS (Fos proto-oncogene, AP-1 transcription factor subunit)
- MPL (MPL proto-oncogene, thrombopoietin receptor)
- TAFAZZIN (tafazzin, phospholipid-lysophospholipid transacylase)
- DDIT3 (DNA damage inducible transcript 3)
- DDIT4 (DNA damage inducible transcript 4)
- MT1X (metallothionein 1X)
- SOX2 (SRY-box transcription factor 2)
- MED28 (mediator complex subunit 28)
- TLR2 (toll like receptor 2)
- ITGAM (integrin subunit alpha M)
- CA4 (carbonic anhydrase 4)
- STIM1 (stromal interaction molecule 1)
- SLC48A1 (solute carrier family 48 member 1)
- ACADS (acyl-CoA dehydrogenase short chain)
- IFIT1 (interferon induced protein with tetratricopeptide repeats 1)
- DLX2 (distal-less homeobox 2)
- BAZ2A (bromodomain adjacent to zinc finger domain 2A)
- SLC7A11 (solute carrier family 7 member 11)
- SLAMF8 (SLAM family member 8)
- DOK1 (docking protein 1)
- KREMEN2 (kringle containing transmembrane protein 2)
- EHD2 (EH domain containing 2)
- UPK3A (uroplakin 3A)
- ITPR1 (inositol 1,4,5-trisphosphate receptor type 1)
- DNAL4 (dynein axonemal light chain 4)
- ACP3 (acid phosphatase 3)
- TNFAIP3 (TNF alpha induced protein 3)
- PIGQ (phosphatidylinositol glycan anchor biosynthesis class Q)
- LRCH4 (leucine rich repeats and calponin homology domain containing 4)
- SFI1 (SFI1 centrin binding protein)
- EXOC7 (exocyst complex component 7)
- KIAA0319L (KIAA0319 like)
- KLK1 (kallikrein 1)
- NDUFA5 (NADH:ubiquinone oxidoreductase subunit A5)
- OSBPL10 (oxysterol binding protein like 10)
- PIK3CD (phosphatidylinositol-4,5-bisphosphate 3-kinase catalytic subunit delta)
- MRC2 (mannose receptor C-type 2)
- HMOX1 (heme oxygenase 1)

Decreased expression (99):
POLL, SNAI2, MYC, GATB, TPRA1, CCT6B, WDR19, SLC68A1, FAM86C1P, ABT1, PPAN, DEAF1, USP20, H2AC13, PYCR3, CXCL12, SLC37A1, KRI1, NPM3, WDR4, TAF15, EXOC5, FMO4, POLH, GID4,
GJA1, PALS2, MYBL1, CRABP1, SLC38A12, ZNF675, P3H4, SIAH2, SGK1, PSTPIP2, CDK3, NPY5R, ERN2, WRN, RAC3, LOC100287590, EXD3, RNF126P1, TEDC2, C22orf46P, TUT1, RPAP1, DDX6, GNA13, STAG3L4,
APBB3, LRRC42, PRICKLE3, FABP5, CNGB3, TRMT2A, OSGEP, ABCA11P, C19orf73, FKBP5, LIG4, PITPNM1, PMCH, RCL1, ZNF668, QTRT2, CIDEC, GNL3LP1, PIP5K1C, RAB5C, KLF3, METTL8, SNHG3, MAGEH1, PEX11A,
GNG4, TUBG2, SOX3, CYP26A1, MIS18BP1, PTDSS2, IPO8, GLS2, PDZD8, CCP110, METTL16, ZNF281, LOC202181, CABYR, LY6D, SGTA, GAMT, ZNF324, HCFC2, GABPA, TRABD, CISH, TMPRSS3, SCD5
